Organism: Homo sapiens
Source: Enrichr library RNAseq Automatic GEO Signatures Human
Set type: genes differentially expressed between conditions of a GEO RNA-seq study

Up-regulated or higher (250):
RASGRP1, VNN1, CAMK4, LAMC2, HYCC1, PPP4R4, GSAP, ASB14, PDZK1IP1, ADGRG6, F3, RAPH1, CD83, GRIN2A, RFTN1, NRCAM, APOL1, NEDD4L, SAMD4A, TIPARP, SERPINA1, ERN1, DGKH, MYO1D, RP11-153M7.3,
SMAD1, CXCL1, NUGGC, CSF2, KYNU, PPFIBP1, RP11-438J1.1, C3, DAW1, CXCL8, SACS, FGF12, RPS6KA5, TNF, GOLGA8F, TNIP3, TNIP1, TUBGCP5, IFNAR2, CLEC4E, AKR1B1, IKBKE, CLDN1, SUSD6, PIK3R6,
IL6ST, PTPRD, MEFV, TMOD2, CP, GPA33, VCAM1, HIVEP1, ACACB, SOCS2, PALLD, PALM2AKAP2, PGM2L1, SERPINA6, INAVA, CLGN, CTSS, CNTNAP1, TCF4, IL18R1, TNFAIP8, NEDD4, HIBADH, CYLD, ABCB1,
REL, ITGAV, ACO1, TMEM265, NFKBIA, PARP14, CREB3L2, TNFRSF9, TLL1, WHAMMP3, PPP1R14C, POU2F2, SOD2, CCDC186, PSMB9, DDX52, RP11-95M15.2, IL15, EGFR, TRPA1, SLC41A2, FGD6, MAML2, CCL5, RP11-548K23.11,
FNDC3B, SLC11A2, ANK3, CTD-3092A11.1, IL7, PTX3, STAT1, TRAF1, FRMD6, DSE, TFPI2, RAB42, TPM1, ANKRD36, SLC7A7, SMAD3, HDGF, ITPR2, CHI3L2, RHEX, MME, ITGB6, PPP4R1L, DNAJC10, ADGRF4,
UNC5B, RAB40A, BMP2K, NFKB1, SLC26A7, ZC3H12C, ENTPD7, ERAP1, ETV6, LBH, CDYL2, NCALD, COL8A1, PTBP3, IL6, SLC6A15, ICAM1, AMPD3, NFKB2, SH3RF2, IFNGR2, RP11-488L18.4, NAA80, ZC3H12A, CCDC180,
ADAMTS5, PIK3IP1, GPR176, VSTM1, IL32, FOSL2, GPATCH2L, FBN2, ZBED2, B4GALT1, LHFPL6, CDH2, C1QTNF1, DDX60, PARP8, DRAM1, MAP3K1, DRC10, TAPBP, FNDC3A, TMEM132A, USP31, COL7A1, SERPINE1, EBI3,
LTB, WSB1, RARRES1, RPS6KA6, IRAK2, CYTH1, NAB1, SKIL, HIVEP2, NAV3, ADARB2, IFNAR1, SNX10, SEMA3C, CASP1, SLCO2B1, ADTRP, MAP3K2, SGPP2, TRAF3, ALOX5AP, TPCN1, WWC1, ATP13A3, GBP1,
IL24, ZNF318, FAM169A, LACC1, HAVCR1, PDE10A, DIAPH2, TMEM165, NFE2L3, EREG, CCL2, CD47, OTUD4, STARD13, TNFRSF11B, RP1, TIFA, TRANK1, KLHL5, CCBE1, RBMS1, WNT5A, ETS1, TNFAIP3, ANKLE2,
BIRC3, C1S, LOX, MSANTD3, ODAPH, RP11-140L24.4, RPS6KA3, MB21D2, RNF144B, TNFRSF19, TRIM25, SLITRK4, KLF6, LUM, PLA2G4C, FAM107B, ISM1, ANKRD36C, ERAP2, PDZD2, RP11-903H12.5, CXCL2, PCDH7, CAV2, MAN1A1

Down-regulated or lower (250):
ABI3BP, AC010970.2, ACSS2, ADAMTS15, ADCY5, ADORA1, AIF1L, AK1, AKIP1, ALDH3A2, ALX4, AMACR, ANK1, AP000275.65, AP1S3, APOC1, ARHGAP24, ARL4D, ARMC7, BDNF, BEND3, BGLAP, BMP4, BTBD19, C5AR1,
CACNA2D4, CALB2, CAMK2N1, CAMP, CAPNS1, CD24, CD9, CD99, CDH16, CDKN2C, CES4A, CFH, CHST1, CLU, CNIH3, COPG2, CORO6, COX6B2, CRTAM, CST3, CST7, CTNNBIP1, DCTN3, DENND2C, DHRS3,
DHRS9, DNAJC22, DTX1, DUSP5, DYNLT2B, EIF3CL, ENDOG, EPHX1, ESPN, ETV1, EZR, FAH, FAM20C, FAM3C, FAM86DP, FAM86EP, FGF9, FGFR4, FLVCR2, FZD8, G6PD, GNG7, GPAT3, GPR162, GPRC5C,
GRHL1, GSR, GSS, GVQW1, H1-2, H2AC6, HAUS7, HES2, HM13, HOGA1, HRCT1, HTRA1, ID1, ID2, IDH2, IFIT1, IGFBP3, IGFBP4, IGFBP6, IL1R2, IL21R, ITGA10, ITGA11, ITIH4, ITM2C,
JTB, KANK2, KCNJ6, KCNN4, KRT81, LDHD, LDLRAP1, LGR5, LIAT1, LLGL2, LTBP1, LYG2, MAP3K14, MAPKAPK3, MARCKSL1, MAT2A, MATCAP1, MATN2, MCC, MEIS3, MFGE8, MILR1, MIR1199, MPI, MRPL54,
NDRG1, NDUFA13, NDUFA2, NDUFA3, NDUFC1, NEDD9, NETO2, NGEF, NNMT, NQO1, NR2F1, NR2F2, OLFML2A, OLFML2B, P2RX6, PADI3, PALM3, PAOX, PAQR5, PCCA, PCDH1, PDGFRB, PIAS3, PIERCE1, PKNOX1,
PLAC8, PLCD3, PLCG2, PLEKHG4, PLEKHS1, PLXNA4, PMF1-BGLAP, PMVK, POLD4, POLDIP2, PPP1R3C, PRAG1, PRKAB1, RAPGEF3, REEP2, RHBDL3, RHOB, ROGDI, RP11-108K14.8, RP11-295K3.1, RP11-514P8.6, RP11-568K15.1, RP11-574K11.31, RP5-850E9.3, RTL5,
RTN4IP1, S100A1, S100A13, S100A2, S100A4, S100A6, SAMD11, SCAND2P, SCN9A, SDC2, SGK2, SHMT1, SLC14A1, SLC20A1, SLC25A23, SLC2A11, SLC30A1, SLC35F6, SLC47A1, SLC47A2, SLC48A1, SLC4A4, SLC5A2, SMAD6, SMPDL3B,
SNED1, ST3GAL5, STAB1, STIM1, STMN3, STN1, STX1B, SULT1A3, SYNDIG1, SYNGR1, TACO1, TAGLN3, TCN2, TGIF2-RAB5IF, THBD, THSD4, TIMP1, TINAGL1, TM7SF2, TMEM120A, TMEM158, TMEM163, TMEM233, TMPRSS15, TMT1A,
TMTC4, TNC, TNFRSF1A, TNFRSF21, TNFSF9, TOX2, TRIB2, TRNP1, TRPV2, TSC22D1, TSEN54, UCP2, UNC5C, UPP1, VKORC1, WBP1, WDR91, WNT2B, WNT5B, ZFP36L2, ZNF385D, ZNF556, ZNF703, ZNRF1, ZSCAN31

Gene list: Thyroid Tc Coculture Tc-Induced GSE120391 1
Study: GSE120391
